Organism: Homo sapiens
Source: Harmonizome dataset Carcinogenome Chemical Perturbation Carcinogenicity Signatures
Set type: small molecule perturbation
Association: gene-small molecule perturbation associations by differential expression of gene following small molecule perturbation
Measurement: gene expression by L1000 assay

Increased expression (12):
- SPAG4 (sperm associated antigen 4)
- BAMBI (BMP and activin membrane bound inhibitor)
- AGL (amylo-alpha-1,6-glucosidase and 4-alpha-glucanotransferase)
- TGFBR2 (transforming growth factor beta receptor 2)
- WIF1 (Wnt inhibitory factor 1)
- MSRA (methionine sulfoxide reductase A)
- MAST2 (microtubule associated serine/threonine kinase 2)
- CHCHD2 (coiled-coil-helix-coiled-coil-helix domain containing 2)
- ZBTB16 (zinc finger and BTB domain containing 16)
- EVL (Enah/Vasp-like)
- NR1D2 (nuclear receptor subfamily 1 group D member 2)
- MELK (maternal embryonic leucine zipper kinase)

Decreased expression (19):
- TUBB6 (tubulin beta 6 class V)
- BASP1 (brain abundant membrane attached signal protein 1)
- MAPK13 (mitogen-activated protein kinase 13)
- DIPK1A (divergent protein kinase domain 1A)
- TIMP1 (TIMP metallopeptidase inhibitor 1)
- CRK (CRK proto-oncogene, adaptor protein)
- PCCB (propionyl-CoA carboxylase subunit beta)
- HMG20B (high mobility group 20B)
- PMM2 (phosphomannomutase 2)
- CHMP4B (charged multivesicular body protein 4B)
- TRAPPC3 (trafficking protein particle complex subunit 3)
- VDAC1 (voltage dependent anion channel 1)
- KIF14 (kinesin family member 14)
- MTERF3 (mitochondrial transcription termination factor 3)
- ATG3 (autophagy related 3)
- ANXA2 (annexin A2)
- PANX1 (pannexin 1)
- ADH1A (alcohol dehydrogenase 1A (class I), alpha polypeptide)
- HEATR1 (HEAT repeat containing 1)

Set: CRCGN015_MCF10A.WT.HP_24H:J13
n-nitrosodiethylamine 100.3 um perturbation at 24 h in MCF10A.WT.HP (Carcinogenome)
